Organism: Mus musculus
Source: Enrichr library SysMyo Muscle Gene Sets
Set type: genes differentially expressed in disease samples or models against controls
Resource: http://sys-myo.rhcloud.com/

Up-regulated or higher (116):
- Ptgs2 (prostaglandin-endoperoxide synthase 2)
- Timp3 (tissue inhibitor of metalloproteinase 3)
- Dip2a (disco interacting protein 2 homolog A)
- Nos2 (nitric oxide synthase 2, inducible)
- Stard4 (StAR related lipid transfer domain containing 4)
- Gprc5a (G protein-coupled receptor, family C, group 5, member A)
- Slc19a2 (solute carrier family 19 (thiamine transporter), member 2)
- Kctd11 (potassium channel tetramerisation domain containing 11)
- Fam162a (family with sequence similarity 162, member A)
- Ecm1 (extracellular matrix protein 1)
- Il6 (interleukin 6)
- Sod2 (superoxide dismutase 2, mitochondrial)
- Bsg (basigin)
- Slc25a19 (solute carrier family 25 (mitochondrial thiamine pyrophosphate carrier), member 19)
- Lox (lysyl oxidase)
- Serpine1 (serine (or cysteine) peptidase inhibitor, clade E, member 1)
- Ero1a (endoplasmic reticulum oxidoreductase 1 alpha)
- Sprr1a (small proline-rich protein 1A)
- Mt2 (metallothionein 2)
- Higd1a (HIG1 domain family, member 1A)
- P4ha2 (procollagen-proline, 2-oxoglutarate 4-dioxygenase (proline 4-hydroxylase), alpha II polypeptide)
- Ndrg1 (N-myc downstream regulated gene 1)
- Stk24 (serine/threonine kinase 24)
- Maff (Maf bZIP transcription factor F)
- Itpk1 (inositol 1,3,4-triphosphate 5/6 kinase)
- Gpi1 (glucose-6-phosphate isomerase 1)
- Nfkbiz (nuclear factor of kappa light polypeptide gene enhancer in B cells inhibitor, zeta)
- Fosl1 (fos-like antigen 1)
- Fam117b (family with sequence similarity 117, member B)
- Vwa1 (von Willebrand factor A domain containing 1)
- Ccl5 (C-C motif chemokine ligand 5)
- Ak4 (adenylate kinase 4)
- Fxyd5 (FXYD domain-containing ion transport regulator 5)
- Gbe1 (1,4-alpha-glucan branching enzyme 1)
- Igfbp7 (insulin-like growth factor binding protein 7)
- Haus8 (4HAUS augmin-like complex, subunit 8)
- Egln1 (egl-9 family hypoxia-inducible factor 1)
- Tnip1 (TNFAIP3 interacting protein 1)
- Acat2 (acetyl-Coenzyme A acetyltransferase 2)
- Procr (protein C receptor, endothelial)
- Anpep (alanyl aminopeptidase, membrane)
- Plek (pleckstrin)
- Cxcl1 (C-X-C motif chemokine ligand 1)
- Fmc1 (formation of mitochondrial complex V assembly factor 1)
- Serpine2 (serine (or cysteine) peptidase inhibitor, clade E, member 2)
- Card19 (caspase recruitment domain family, member 19)
- Id2 (inhibitor of DNA binding 2)
- Nefl (neurofilament, light polypeptide)
- Metrnl (meteorin, glial cell differentiation regulator-like)
- Ugdh (UDP-glucose dehydrogenase)
- Sprr2d (small proline-rich protein 2D)
- Fstl3 (follistatin-like 3)
- Upp1 (uridine phosphorylase 1)
- Rrm2 (ribonucleotide reductase M2)
- Ddit3 (DNA-damage inducible transcript 3)
- Tnfsf9 (tumor necrosis factor (ligand) superfamily, member 9)
- Sqle (squalene epoxidase)
- Socs3 (suppressor of cytokine signaling 3)
- Bhlhe40 (basic helix-loop-helix family, member e40)
- Sprr2h (small proline-rich protein 2H)
- Pdk4 (pyruvate dehydrogenase kinase, isoenzyme 4)
- Hilpda (hypoxia inducible lipid droplet associated)
- Eno2 (enolase 2, gamma neuronal)
- Gmnn (geminin)
- Snai1 (snail family zinc finger 1)
- Serpinb2 (serine (or cysteine) peptidase inhibitor, clade B, member 2)
- Ldhb (lactate dehydrogenase B)
- Bnip3l (BCL2/adenovirus E1B interacting protein 3-like)
- Me2 (malic enzyme 2, NAD(+)-dependent, mitochondrial)
- Ifrd1 (interferon-related developmental regulator 1)
- Fos (Fos proto-oncogene, AP-1 transcription factor subunit)
- Tes (testin LIM domain protein)
- Cxcl2 (C-X-C motif chemokine ligand 2)
- Ankrd37 (ankyrin repeat domain 37)
- Plod2 (procollagen lysine, 2-oxoglutarate 5-dioxygenase 2)
- Ifi202b (interferon activated gene 202B)
- Ca6 (carbonic anhydrase 6)
- Aldh9a1 (aldehyde dehydrogenase 9, subfamily A1)
- Hgsnat (heparan-alpha-glucosaminide N-acetyltransferase)
- Man1a (mannosidase 1, alpha)
- Inhba (inhibin beta-A)
- Pfkl (phosphofructokinase, liver, B-type)
- Pcgf5 (polycomb group ring finger 5)
- Stmn4 (stathmin-like 4)
- Cox7a1 (cytochrome c oxidase subunit 7A1)
- Il13ra1 (interleukin 13 receptor, alpha 1)
- Ccng2 (cyclin G2)
- Ca9 (carbonic anhydrase 9)
- Slc2a1 (solute carrier family 2 (facilitated glucose transporter), member 1)
- Gpr15lg (G protein coupled receptor 15 ligand)
- Nppb (natriuretic peptide type B)
- Plat (plasminogen activator, tissue)
- Pgf (placental growth factor)
- Tmem45a (transmembrane protein 45a)
- Hk1 (hexokinase 1)
- Mt1 (metallothionein 1)
- Ccnf (cyclin F)
- Lcn2 (lipocalin 2)
- Tlcd3a (TLC domain containing 3A)
- Ackr3 (atypical chemokine receptor 3)
- Areg (amphiregulin)
- Pgp (phosphoglycolate phosphatase)
- Ier3 (immediate early response 3)
- Mcrip2 (MAPK regulated corepressor interacting protein 2)
- LHFP
- Mcub (mitochondrial calcium uniporter dominant negative beta subunit)
- Galr2 (galanin receptor 2)
- Glrx (glutaredoxin)
- Fdx1 (ferredoxin 1)
- Nfkbia (nuclear factor of kappa light polypeptide gene enhancer in B cells inhibitor, alpha)
- Junb (jun B proto-oncogene, AP-1 transcription factor subunit)
- Ereg (epiregulin)
- Cebpd (CCAAT/enhancer binding protein delta)
- Sacs (sacsin)
- Anxa5 (annexin A5)
- Il13ra2 (interleukin 13 receptor, alpha 2)

Gene set: MGS1037 Murine C2C12 myotube 3d diff PGC1a expression and DFO iron chelator v control GSE42299
Study: GSE42299
